Organism: Homo sapiens
Source: Enrichr library LINCS L1000 Chem Pert
Set type: genes differentially expressed after treatment with a drug or compound
Resource: https://clue.io/

Up-regulated or higher (88):
KDM4C, SYNGR3, CEP76, CRIM1, SOX11, ASRGL1, ADA, MVB12B, UTP14A, CTF1, CRTC1, NFX1, EIF2D, JPT2, DNAJC24, PRKAG2, CD40, UBE2C, C5, GRID2, DYRK1B, CROCC, SMC1A, CHD7, HSD17B11,
CUL5, GAR1, BAZ2A, UBQLN2, ITGA2B, RNF34, AP1M2, NR0B1, BTBD2, AKTIP, ADH7, IFNA2, DTL, SLC14A2, DNAJC4, CACNA1G, ATP2A3, CCT8L2, BRAP, SNCA, ADH5, PMAIP1, DOCK6, RRP8, FOXD2,
MNAT1, POLE2, CCL4, CYP2J2, ADRB3, SMNDC1, CDHR1, RBM15B, CACNA1H, ADCY2, ERLIN1, ADRA1A, CCL25, ECD, THAP11, DLGAP4, CORO1A, EMX1, CA14, DCAF10, GYS1, DYNLT1, CCHCR1, SH3BP5, CLCNKB,
CRELD2, AP2S1, ARID5A, TMCO1, CDH3, CHD1L, LLPH, INVS, PTK2B, MAIP1, COL8A2, NR0B2, CTRB2

Down-regulated or lower (53):
- COL10A1 (collagen type X alpha 1 chain)
- C1orf56 (chromosome 1 open reading frame 56)
- NTRK2 (neurotrophic receptor tyrosine kinase 2)
- ADAM20 (ADAM metallopeptidase domain 20)
- PIP4K2B (phosphatidylinositol-5-phosphate 4-kinase type 2 beta)
- UBE2A (ubiquitin conjugating enzyme E2 A)
- IGHM (immunoglobulin heavy constant mu)
- CRK (CRK proto-oncogene, adaptor protein)
- BMP3 (bone morphogenetic protein 3)
- DAG1 (dystroglycan 1)
- KXD1 (KxDL motif containing 1)
- HIF3A (hypoxia inducible factor 3 subunit alpha)
- BLOC1S1 (biogenesis of lysosomal organelles complex 1 subunit 1)
- AAGAB (alpha and gamma adaptin binding protein)
- PTK2 (protein tyrosine kinase 2)
- GATA3 (GATA binding protein 3)
- CDK2 (cyclin dependent kinase 2)
- KCNK7 (potassium two pore domain channel subfamily K member 7)
- CRB1 (crumbs cell polarity complex component 1)
- TGFBR2 (transforming growth factor beta receptor 2)
- BLCAP (BLCAP apoptosis inducing factor)
- TJP1 (tight junction protein 1)
- GOSR2 (golgi SNAP receptor complex member 2)
- FAS (Fas cell surface death receptor)
- ABCE1 (ATP binding cassette subfamily E member 1)
- ITFG2 (integrin alpha FG-GAP repeat containing 2)
- PCLAF (PCNA clamp associated factor)
- RPL39L (ribosomal protein L39 like)
- DHRS12 (dehydrogenase/reductase 12)
- HRH3 (histamine receptor H3)
- PAFAH1B3 (platelet activating factor acetylhydrolase 1b catalytic subunit 3)
- CALM1 (calmodulin 1)
- ITGA2 (integrin subunit alpha 2)
- SACK1E (scaffolding CK1 anchoring protein E)
- CACYBP (calcyclin binding protein)
- PUF60 (poly(U) binding splicing factor 60)
- GABBR1 (gamma-aminobutyric acid type B receptor subunit 1)
- GNAS (GNAS complex locus)
- CCHCR1 (coiled-coil alpha-helical rod protein 1)
- CBFA2T2 (CBFA2/RUNX1 partner transcriptional co-repressor 2)
- CHCHD7 (coiled-coil-helix-coiled-coil-helix domain containing 7)
- NRF1 (nuclear respiratory factor 1)
- BAIAP3 (BAI1 associated protein 3)
- GPATCH8 (G-patch domain containing 8)
- DNAJC9 (DnaJ heat shock protein family (Hsp40) member C9)
- ARL1 (ARF like GTPase 1)
- HSPA13 (heat shock protein family A (Hsp70) member 13)
- PPP1R13B (protein phosphatase 1 regulatory subunit 13B)
- CD320 (CD320 molecule)
- ACTR5 (actin related protein 5)
- GATA1 (GATA binding protein 1)
- IPO7 (importin 7)
- ZNF821 (zinc finger protein 821)

Gene list: CPC017 NPC 24H-BRD-K48970916 (danazol)-10.0
